# resveratrol-5509

Organism: Homo sapiens
Source: Harmonizome dataset CMAP Signatures of Differentially Expressed Genes for Small Molecules
Set type: small molecule perturbation
Association: gene-small molecule associations by differential expression of gene following small molecule perturbation
Measurement: gene expression by microarray

Increased expression (97):
- PLA2G4C (phospholipase A2 group IVC)
- PALM (paralemmin)
- DHX35 (DEAH-box helicase 35)
- MS4A6A (membrane spanning 4-domains A6A)
- ZNF324 (zinc finger protein 324)
- ACVR1B (activin A receptor type 1B)
- KRIT1 (KRIT1 ankyrin repeat containing)
- N4BP2L2 (NEDD4 binding protein 2 like 2)
- DSC2 (desmocollin 2)
- FUT4 (fucosyltransferase 4)
- MTA1 (metastasis associated 1)
- UBA6 (ubiquitin like modifier activating enzyme 6)
- ASPN (asporin)
- ARHGDIG (Rho GDP dissociation inhibitor gamma)
- DHRS9 (dehydrogenase/reductase 9)
- HSPA12A (heat shock protein family A (Hsp70) member 12A)
- OSBPL10 (oxysterol binding protein like 10)
- CNTN1 (contactin 1)
- PHF7 (PHD finger protein 7)
- TICAM1 (TIR domain containing adaptor molecule 1)
- PRODH (proline dehydrogenase 1)
- CYB5A (cytochrome b5 type A)
- SLC1A4 (solute carrier family 1 member 4)
- PHC1 (polyhomeotic homolog 1)
- RASL11B (RAS like family 11 member B)
- SLC47A1 (solute carrier family 47 member 1)
- NCAPH2 (non-SMC condensin II complex subunit H2)
- POU6F1 (POU class 6 homeobox 1)
- KLF3 (KLF transcription factor 3)
- RIMS3 (regulating synaptic membrane exocytosis 3)
- GRIN1 (glutamate ionotropic receptor NMDA type subunit 1)
- CASP9 (caspase 9)
- IL1B (interleukin 1 beta)
- BAIAP2 (BAR/IMD domain containing adaptor protein 2)
- ZMIZ2 (zinc finger MIZ-type containing 2)
- GNAT1 (G protein subunit alpha transducin 1)
- CSF1R (colony stimulating factor 1 receptor)
- ZDHHC14 (zDHHC palmitoyltransferase 14)
- PIGC (phosphatidylinositol glycan anchor biosynthesis class C)
- TPMT (thiopurine S-methyltransferase)
- UNC119 (unc-119 lipid binding chaperone)
- JRK (Jrk helix-turn-helix protein)
- GGT1 (gamma-glutamyltransferase 1)
- TPK1 (thiamin pyrophosphokinase 1)
- GIT1 (GIT ArfGAP 1)
- ARMCX2 (armadillo repeat containing X-linked 2)
- A1CF (APOBEC1 complementation factor)
- KIF13A (kinesin family member 13A)
- DDX17 (DEAD-box helicase 17)
- MAP2K5 (mitogen-activated protein kinase kinase 5)
- RPL7 (ribosomal protein L7)
- SYN2 (synapsin II)
- GNAO1 (G protein subunit alpha o1)
- LRP6 (LDL receptor related protein 6)
- NSD2 (nuclear receptor binding SET domain protein 2)
- PPFIBP2 (PPFIB scaffold protein 2)
- PIDD1 (p53-induced death domain protein 1)
- DDIT3 (DNA damage inducible transcript 3)
- BTG2 (BTG anti-proliferation factor 2)
- ACBD4 (acyl-CoA binding domain containing 4)
- CEACAM7 (CEA cell adhesion molecule 7)
- SBF1 (SET binding factor 1)
- NEK11 (NIMA related kinase 11)
- STX7 (syntaxin 7)
- RPS6KA2 (ribosomal protein S6 kinase A2)
- FZR1 (fizzy and cell division cycle 20 related 1)
- BRF2 (BRF2 general transcription factor IIIB subunit)
- ULBP2 (UL16 binding protein 2)
- RAPGEFL1 (Rap guanine nucleotide exchange factor like 1)
- BTF3P11 (basic transcription factor 3 pseudogene 11)
- KCNA5 (potassium voltage-gated channel subfamily A member 5)
- LPCAT3 (lysophosphatidylcholine acyltransferase 3)
- MX1 (MX dynamin like GTPase 1)
- FAM30A (family with sequence similarity 30 member A)
- PRB1 (proline rich protein BstNI subfamily 1)
- SORBS3 (sorbin and SH3 domain containing 3)
- FBXL6 (F-box and leucine rich repeat protein 6)
- MYO1E (myosin IE)
- TBC1D22A (TBC1 domain family member 22A)
- CRIP1 (cysteine rich protein 1)
- SFTPB (surfactant protein B)
- SMAD3 (SMAD family member 3)
- ZNF45 (zinc finger protein 45)
- HOXA11 (homeobox A11)
- MTSS2 (MTSS I-BAR domain containing 2)
- ADPRM (ADP-ribose/CDP-alcohol diphosphatase, manganese dependent)
- NEUROD4 (neuronal differentiation 4)
- H1-4 (H1.4 linker histone, cluster member)
- SRC (SRC proto-oncogene, non-receptor tyrosine kinase)
- TTLL3 (tubulin tyrosine ligase like 3)
- LYST (lysosomal trafficking regulator)
- HCG4 (HLA complex group 4)
- PAQR6 (progestin and adipoQ receptor family member 6)
- MGAT2 (alpha-1,6-mannosyl-glycoprotein 2-beta-N-acetylglucosaminyltransferase)
- RASA3 (RAS p21 protein activator 3)
- TSHR (thyroid stimulating hormone receptor)
- SYMPK (symplekin scaffold protein)

Decreased expression (99):
CCDC186 DDX6 PHACTR4 ASPM EIF5A2 TMUB2 H1-3 PTDSS2 ZNF480 MICOS10P1 TRAF2 KCTD7 SGCG AKR1C3 ALDH1A3 UBQLN4 LIN7B DCAF13 RBM42 MT1H TMEM209 CDC20 ARID3A PLIN3 PREX2
ZNF652 APBB3 RAC3 RNF43 CHKB ARHGAP11A CENPO NDC80 SPATA7 H2BC10 KIF14 LZTR1 TUBA3D SKIL SUZ12P1 USP5 TAOK1 IFNAR1 DGCR11 LAMA3 DLGAP5 H2AJ CYP1A1 KIAA0753 CLCN2
UAP1L1 PGPEP1 BORA KIF18A HIRA HOXC10 CHML MCOLN3 KIF20A GINS4 TROAP TPX2 BIRC7 KAT2A ERN2 EXOC2 STAG3L1 PLK1 ZNF701 ZNF611 FAM86C1P GTF2A1 CES3 EGLN3 ONECUT2
CWC25 PHLPP1 PSRC1 CENPC MAP7D1 NECTIN3 GIT2 SEMA4A PPP1R3C ASB9 HMMR SCAI IFT22 CCNB1 TPRA1 GMEB1 FBXO22 CENPE TGFBI ZNF675 DEPDC1 ZNF276 ZNF586 MAP1S
